TBC1D7
Homo sapiens, CM4AI KOLF21J CRISPRi Gene Perturbation Atlas, Harmonizome

Up-regulated genes (212):
ADORA2A AKR1C2 AKR7A3 ALDH8A1 AMER1 AMOTL2 ANKRD55 ANXA8 AOC2 AP2S1 APBB1IP APOA5 ASCL5 ATOH1 ATP5MG AXDND1 B3GNT8 B4GALNT2 BCL2L15 BPIFB1 BRINP3 C1QTNF9B C3orf62 CABP4 CALHM1
CCDC191 CCDC198 CCDC42 CCDC9B CD163 CD177 CD6 CFAP184 CHIT1 CHRDL2 CHRFAM7A CIMAP1D CLDN9 CLEC4D CNR2 COX8C CPA3 CTXND2 CXCR2 DDX53 DIPK2B DLG4 DMAC1 DMTN DRP2
DYNLRB2 EDN3 EPHB3 ERLN ERP27 ETV3L FABP9 FAM131C FAM9B FMO1 FOXC1 FOXP3 FSCN3 GALNTL5 GARIN1A GARIN6 GASK1B GBX2 GGTA1 GGTLC3 GIMAP4 GJB2 GLOD5 GLT6D1 GNGT2
GOLGA6C GREM1 GUCY1A1 GYPB H2BC3 HAMP HIGD2B HKDC1 HMSD HMX3 HSPA1L HTR1B IDI2 IKBKE IKBKG INHBC IRAG2 IRX5 IZUMO3 KCNA5 KCNJ1 KIF5B KLF1 KLF10 KLK7
LHX3 LIPN LOXL4 LPIN1 LRRC61 LRRC71 LRRIQ4 MAPK15 MARK3 MDH1B MEIS3 MFSD6L MISP MLN MOS MPDU1 MRPL53 MTTP MYL6 MYMK NAV2 NCMAP NDUFS2 NKX6-1 NTN5
NTRK1 NXPE2 OOSP1 OR10AG1 OR52N4 OSR2 OTOP2 PABPC1L2A PAG1 PAQR6 PATE2 PCDH12 PCDH20 PCDHB11 PCP2 PDGFRL PGAM4 PGLYRP2 PLGLB2 PLOD1 PNPLA1 PPP1R3C PRDM1 PRH2 PTP4A1
PTPRH RASL10A RHOJ RHOV RNASEH1 ROM1 ROPN1L RRAD RRH SEC61G SELENOI SERPINB8 SEZ6L SF3B2 SFMBT2 SHOX2 SIVA1 SLC46A3 SLC5A8 SLC6A9 SOX1 SOX17 SPINK13 SPMIP10 SPMIP11
SPNS2 SRD5A2 STARD6 STPG3 STX19 SYT15B TAF8 TARM1 TEX48 TEX55 THBD TIMD4 TIMELESS TLCD4 TLDC2 TLR6 TLR7 TMEM106B TMEM156 TMEM272 TMEM31 TMIGD3 TNFSF4 TPCN2 TPPP3
TRAF3IP3 TTC12 UGT2A1 UROC1 USH1G VWA3B XCL2 XCR1 ZCCHC12 ZNF285 ZNF436 ZNF541
